Gene set: ETC-206_NCI-H23
Species: Homo sapiens
Database: Harmonizome dataset Tahoe Therapeutics Tahoe 100M Perturbation Atlas
Description: ETC-206 perturbation in NCI-H23 cell line (Tahoe Therapeutics)
Set type: drug perturbation
Association: gene-drug perturbation associations by differential expression of gene following drug perturbation
Measurement: gene expression by RNA-seq

Increased expression (100):
- AKAP12 (A-kinase anchoring protein 12)
- HSP90AB1 (heat shock protein 90 alpha family class B member 1)
- HSP90AA1 (heat shock protein 90 alpha family class A member 1)
- GRAMD1B (GRAM domain containing 1B)
- ACTG1 (actin gamma 1)
- EEF2 (eukaryotic translation elongation factor 2)
- POTEF (POTE ankyrin domain family member F)
- HERC4 (HECT and RLD domain containing E3 ubiquitin protein ligase 4)
- VIM (vimentin)
- CSDE1 (cold shock domain containing E1)
- ERRFI1 (ERBB receptor feedback inhibitor 1)
- HSPD1 (heat shock protein family D (Hsp60) member 1)
- DNAJC5 (DnaJ heat shock protein family (Hsp40) member C5)
- EIF4A1 (eukaryotic translation initiation factor 4A1)
- NPM1 (nucleophosmin 1)
- ENO1 (enolase 1)
- AHNAK (AHNAK nucleoprotein)
- TPM3 (tropomyosin 3)
- ATP1B3 (ATPase Na+/K+ transporting subunit beta 3)
- HSPA8 (heat shock protein family A (Hsp70) member 8)
- PABPC1 (poly(A) binding protein cytoplasmic 1)
- KTN1 (kinectin 1)
- PCBP2 (poly(rC) binding protein 2)
- LOC102724023 (glutamine amidotransferase class 1 domain containing 3B)
- BZW1 (basic leucine zipper and W2 domains 1)
- TCIM (transcriptional and immune response regulator)
- HNRNPA1 (heterogeneous nuclear ribonucleoprotein A1)
- TLN1 (talin 1)
- ATP11A (ATPase phospholipid transporting 11A)
- TXNRD1 (thioredoxin reductase 1)
- SEMA3C (semaphorin 3C)
- DNAJA1 (DnaJ heat shock protein family (Hsp40) member A1)
- IPO7 (importin 7)
- EIF2AK2 (eukaryotic translation initiation factor 2 alpha kinase 2)
- EIF4G2 (eukaryotic translation initiation factor 4 gamma 2)
- RPS4X (ribosomal protein S4 X-linked)
- HNRNPU (heterogeneous nuclear ribonucleoprotein U)
- SFPQ (splicing factor proline and glutamine rich)
- SET (SET nuclear proto-oncogene)
- CCT4 (chaperonin containing TCP1 subunit 4)
- EIF4B (eukaryotic translation initiation factor 4B)
- MYL6 (myosin light chain 6)
- RPL4 (ribosomal protein L4)
- LDHA (lactate dehydrogenase A)
- SYNE2 (spectrin repeat containing nuclear envelope protein 2)
- PTGES3 (prostaglandin E synthase 3)
- ADAR (adenosine deaminase RNA specific)
- ELL2 (elongation factor for RNA polymerase II 2)
- PA2G4 (proliferation-associated 2G4)
- BASP1 (brain abundant membrane attached signal protein 1)
- REL (REL proto-oncogene, NF-kB subunit)
- MYH9 (myosin heavy chain 9)
- KRT18 (keratin 18)
- EIF4G3 (eukaryotic translation initiation factor 4 gamma 3)
- RPL3 (ribosomal protein L3)
- ZSWIM6 (zinc finger SWIM-type containing 6)
- STC1 (stanniocalcin 1)
- NR4A2 (nuclear receptor subfamily 4 group A member 2)
- PDE4D (phosphodiesterase 4D)
- SNRNP200 (small nuclear ribonucleoprotein U5 subunit 200)
- IFI6 (interferon alpha inducible protein 6)
- DOCK5 (dedicator of cytokinesis 5)
- PDE10A (phosphodiesterase 10A)
- SYNCRIP (synaptotagmin binding cytoplasmic RNA interacting protein)
- THRAP3 (thyroid hormone receptor associated protein 3)
- KPNB1 (karyopherin subunit beta 1)
- TIPARP (TCDD inducible poly(ADP-ribose) polymerase)
- HIVEP2 (HIVEP zinc finger 2)
- FKBP4 (FKBP prolyl isomerase 4)
- HSPH1 (heat shock protein family H (Hsp110) member 1)
- NAP1L1 (nucleosome assembly protein 1 like 1)
- ITGB1 (integrin subunit beta 1)
- NFE2L2 (NFE2 like bZIP transcription factor 2)
- VCP (valosin containing protein)
- UCHL1 (ubiquitin C-terminal hydrolase L1)
- CAVIN1 (caveolae associated protein 1)
- MCL1 (MCL1 apoptosis regulator, BCL2 family member)
- CDK17 (cyclin dependent kinase 17)
- HOMER1 (homer scaffold protein 1)
- DSPP (dentin sialophosphoprotein)
- HSPA1A (heat shock protein family A (Hsp70) member 1A)
- YBX1 (Y-box binding protein 1)
- R3HDM2 (R3H domain containing 2)
- ITGA2 (integrin subunit alpha 2)
- UBR4 (ubiquitin protein ligase E3 component n-recognin 4)
- TPI1 (triosephosphate isomerase 1)
- PRKDC (protein kinase, DNA-activated, catalytic subunit)
- SNAP25 (synaptosome associated protein 25)
- EIF5B (eukaryotic translation initiation factor 5B)
- DST (dystonin)
- RPS3 (ribosomal protein S3)
- EBNA1BP2 (EBNA1 binding protein 2)
- CCT6A (chaperonin containing TCP1 subunit 6A)
- PARP14 (poly(ADP-ribose) polymerase family member 14)
- PITPNC1 (phosphatidylinositol transfer protein cytoplasmic 1)
- YAP1 (Yes1 associated transcriptional regulator)
- CCT3 (chaperonin containing TCP1 subunit 3)
- APLP2 (amyloid beta precursor like protein 2)
- YWHAB (tyrosine 3-monooxygenase/tryptophan 5-monooxygenase activation protein beta)
- PDE4B (phosphodiesterase 4B)

Decreased expression (100):
GAPDH, EGR1, IMMP2L, ZCCHC7, RAD51B, HSPA5, RTN4, TAS2R14, BBX, ZFAND3, POLR2A, HSP90B1, NABP1, AGAP1, TFPI2, WSB1, ZBTB20, ERO1A, BABAM2, BCAS3, SBF2, NF1, PHF21A, PARD3, KDM4B,
PTK2, TMEM165, AP2B1, ARID2, ASH1L, MTHFD1L, SUPT3H, GOLGA4, KMT2E, ATXN1, RPS29, ZNF292, RPL35A, TRPC4AP, UBE2E2, BIRC6, CAMTA1, AP3B1, FMN1, WDPCP, ANKRD12, TRIO, NUFIP2, GFPT1, CMSS1,
RSF1, GMDS, TNRC6B, KDM2A, ASAP1, PHIP, ATXN2, RYR3, ARF4, NBAS, MKLN1, CBFA2T2, RPL38, MAP4, SMYD3, RPS15, KDM3A, MON2, FNIP1, MED13L, EGFR, FAF1, SETD5, GATAD2B, KHDC4,
BRWD3, COG5, SRPK2, RASA2, IGF2, PRKRIP1, RICTOR, RAB1A, TBC1D23, UBE2H, TAOK1, ZNF609, CCDC91, SMC4, BTBD9, SAMD4A, TAPBP, RAP1B, SDK1, PCLO, KCMF1, CDKAL1, FER, SMAP1, FBXO34
